Gata6 KO mouse GSE47049 sample 2225
Mus musculus, Enrichr library Gene Perturbations from GEO

Study: GSE47049
Set type: genes differentially expressed after knockdown, knockout, mutation or overexpression of the named gene
Resource: http://www.ncbi.nlm.nih.gov/geo/

Up-regulated or higher (323):
Sem1, Rilpl2, Arg1, 3930401B19Rik, Anxa5, Rbm7, Igfbp4, Anxa2, Tmem106a, Cdc42, Sesn1, Ncf4, Snx3, Dynll1, Smpdl3a, Frmd4b, Comt, Prdx1, Cstb, Lyz1, Sell, Atp6v0d1, Csf1r, Rragc, Prxl2b,
Lamp2, Slc28a2, Ltc4s, Oas1a, Gpi1, Gm6788, Cox5a, Tkt, S100a4, Tcn2, Blvra, Plin2, Ncf1, Folr2, Hmox1, Glul, Slfn3, Pepd, Sdhb, Ubc, Tspo, Tpp1, Tmem37, Vamp3, Gm19579,
Pnp, Bkgd, Hopx, Ccl9, Rab5if, Snx5, Cycs, Mndal, Dazap2, Cd38, Sgk1, Serinc3, Eno1b, Ap2s1, Mpp1, Cd163, Cd302, Gns, Eif4a1, Crip1, Ap2m1, Sat1, Rab11fip5, Fcgrt, Man1a,
Cd48, Tbxas1, Ctsl, Hprt1, Akr1a1, Ramp3, Clec2d, Degs1, Gm3150, Bst1, Ccr2, Ywhah, Cbr2, Mafb, Ptgr1, Cmtm3, Nptn, Slc25a5, Sdcbp, Tspan14, Mcub, Lamp1, Litaf, Nme2, Lyz2,
Pltp, Hsp90aa1, Ifitm6, Ifngr1, Selenop, Atp6ap2, Fcgr2b, Sh3bgrl, Calml4, Hal, Tsc22d3, Actb, Vamp8, Ctsz, Slfn4, Gng10, Sema4a, Wfdc17, Ndfip1, Cerk, Hspa1b, Eps8, Psma4, Mertk, Ctsd,
Ran, Cebpb, Gm5526, Ftl1, Fth1, Psmd6, Rbpj, Gprc5b, Tpt1, 1200015M12Rik, Dipk1a, Ifi27l2a, Morf4l1-ps1, Pfn1, Plxnd1, Dbi, Dusp6, Capza1, Kctd12, Fcgr3, Arrdc3, Fkbp1a, Selenof, Arpc5, Nrp1,
Gabarap, Ceacam1, Gstp1, Slc72a1, Gnpda1, Ptprc, Klhl9, Vcp, Gdpd3, Ccl24, LOC100503721, Fcer1g, Eif5a, Tgfbi, BC005537, Ifi30, Cyfip1, Arpc1b, Nrros, Psma7, Ankrd13a, Arpc2, Rap1a, Maf, Prdx5,
Tuba1a, Macroh2a1, Hpse, Capg, Hsd17b4, Actg1, Smim15, Laptm4a, Gvin1, Gmfg, Cfl1, Rap1b, Slc6a6, Lsp1, Ifi204, Dennd4c, Adam9, Fcna, Gpx1, Glud1, Actr2, Serpinb6a, S100a10, Timp2, Lipa,
Tgfbr2, Fpr1, Dennd5a, Lgals3, Smagp, Lgals1, Fam234a, E430024C06RIK, Apobec1, Morf4l1, Rhoa, Psap, Faim, Pmp22, Clec10a, Saxo6, Emp1, Prr13, C1qb, Osbpl11, Rin2, Hspa8, Mtss1, Dse, Mylip,
B2m, Ap3s1, Ifitm2, AI607873, Arhgef3, P2ry6, Ctsb, Rnf145, Ywhab, Gm8615, Rsrp1, Rab8b, Ninj1, Mtpn, Raph1, Dmac1, Cmtm6, Myl6, Emp3, Snx2, Galnt7, Itm2b, Map1lc3b, Capzb, Abca1,
Pla1a, Dnajc10, Tmem50a, F13a1, Ehd1, Mcl1, A130040M12Rik, Fli1, C1qa, Atp1b3, Cltc, Gdi2, Idh1, Cdk8, Rps29, Tmem165, Klf4, Ifitm3, Lyve1, Retnla, Slc11a1, Lmo2, Rps27l, Clta, Txnip,
Atp5f1b, Il2rg, Clint1, Lamtor1, Saa3, F7, Anxa3, Blvrb, Atp6v0c, Ldha, Zfp36l2, Cap1, Ubb-ps, Slc25a3, Atp5mc3, Tmsb4x, Gltp, Vim, Hint1, Padi4, Fam43a, Sap30, Myo7a, Mrc1, Ppia,
Metrnl, Rcn3, Malat1, Marco, Grn, Ephx1, Rab11a, C1qc, Ehd4, Ccl6, Arpc3, Myl12a, Naa20, Gngt2, Calm1, Adgre5, Picalm, 9530053H05Rik, Sgpp1, Iqgap2, Stard8, Arf6, Rhoq

Down-regulated or lower (277):
AB124611, Adam8, Adgre1, Adgre4, AI956758, Alox15, Alox5ap, Ank, Apobr, Apoc1, Apoc2, Apoe, Arrb2, Arsa, Aspa, Atp10d, Bcl2a1d, Bsg, C4b, Ca6, Cald1, Cav1, Cav2, Ccdc12, Ccnd1,
Cd209b, Cd24a, Cd300ld, Cd5l, Cd68, Cd81, Cd9, Cd93, Cfp, Ckb, Clec4e, Cmas, Cotl1, Crlf2, Crtap, Csf3r, Cst3, Ctse, Ctss, Cxcl13, Cybb, Cyrib, Cytip, Dapp1, Ddost,
Dennd4a, Derl1, Dnajb9, Ecm1, Eef1b2, Eef1g, Egr1, Eif3i, Eif4a2, Emilin1, Emilin2, Ero1a, Evi5, F5, Fabp4, Fabp5, Fau, Fgfr1, Flnb, Fn1, Fos, Fscn1, Fuca1, Fxyd5, Fzd1,
Garnl3, Gas5, Gbp2b, Gbp3, Ggh, Glb1, Gm10268, Gm10269, Gm10335, Gm10709, Gm12191, Gm12508, Gm16409, GM3601, Gm4076, Gm5643, Gm5805, Gm6402, Gm8203, Gm8225, H2-T23, H2az1, Hexa, Hgsnat, Hmgn1,
Hmgn2-ps1, Hp, Icam2, Id2, Ier2, Ifi27, Igf1, Irf2, Itga6, Itgb1, Itgb2, Itm2c, Khk, Klhl6, Kxd1, Lamtor4, Laptm5, Lgmn, LOC100038947, LOC100044627, LOC100048552, LOC100503055, LOC100504120, LOC100504949, LOC630855,
Lpcat2, Lpl, Lrg1, Ltbp1, Man2a1, Man2b1, Mcemp1, Mfge8, Mgst1, Mpeg1, Myadm, Ndufa1, Ndufa3, Ndufa6, Ndufb11, Neat1, Niban2, Npm1, Nt5e, Nucb1, Nucb2, P4hb, Pdcd4, Pde3b, Pebp1,
Pilrb1, Pla2g7, Plek, Plod3, Plxdc2, Ppib, Prg4, Pros1, Ptger4, Ptgis, Ptgs1, Ptpre, Rabac1, Rack1, Rgs10, Rgs18, Rgs2, Riox1, Zfp36, Rnf144b, Rpl10a, Rpl11, Rpl12, Rpl13, Rpl13a,
Rpl14, Rpl15, Rpl17, Rpl17-ps10, Rpl18, Rpl18a, Rpl21, Rpl22, Rpl23, Rpl23a, Rpl26, Rpl27, Rpl27a, Rpl28, Rpl3, Rpl31-ps12, Rpl32, Rpl34, Rpl35, Rpl35a, Rpl36, Rpl36a, Rpl37a, Rpl37rt, Rpl38,
Rpl39-ps1, Rpl4, Rpl41, Rpl5, Rpl6, Rpl7, Rpl7a, Rpl8, Rpl9, Rplp0, Rplp2, Rpn2, Rprm, Rps10, Rps12, Rps14, Rps15, Rps15a, Rps16-ps2, Rps17, Rps18, Rps18-ps6, Rps19, Rps2, Rps21,
Rps23, Rps24, Rps25, Rps26, Rps27a, Rps27rt, Rps28, Rps3, Rps3a1, Rps5, Rps6-ps4, Rps7, Rps8, Rps9, Rpsa, Sdf2l1, Sdf4, Selp, Selplg, Serpinb1a, Serpinb2, Slc61a1, Slpi, Snrpe, Snrpg,
Socs3, Srgn, Ssh2, Ssr4, St3gal5, Stk10, Tagln2, Taldo1, Tent5a, Tgfb2, Thbs1, Timd4, Tlr13, Tmem176b, Tnfaip8, Tox2, Trf, Tspan13, Txn1, Tyrobp, Uqcrh, Vkorc1, Vmn2r26, Vsig4, Wnt2,
Xbp1, Zfp36l1
